# CPC014 HA1E 6H-gr-237-10.0

Organism: Homo sapiens
Source: Enrichr library LINCS L1000 Chem Pert
Set type: genes differentially expressed after treatment with a drug or compound
Resource: https://clue.io/

Up-regulated or higher (79):
- CENPN (centromere protein N)
- CTTN (cortactin)
- PTK2B (protein tyrosine kinase 2 beta)
- ESR1 (estrogen receptor 1)
- CA4 (carbonic anhydrase 4)
- TMEM50A (transmembrane protein 50A)
- KANSL1L (KAT8 regulatory NSL complex subunit 1 like)
- ATXN7L1 (ataxin 7 like 1)
- SLC38A6 (solute carrier family 38 member 6)
- DPYD (dihydropyrimidine dehydrogenase)
- PLXNB1 (plexin B1)
- APEH (acylaminoacyl-peptide hydrolase)
- CCDC144A (coiled-coil domain containing 144A)
- ARHGAP35 (Rho GTPase activating protein 35)
- DLEC1 (DLEC1 cilia and flagella associated protein)
- PRKAG2 (protein kinase AMP-activated non-catalytic subunit gamma 2)
- ASGR2 (asialoglycoprotein receptor 2)
- RHOV (ras homolog family member V)
- CTF1 (cardiotrophin 1)
- HDAC6 (histone deacetylase 6)
- DBH (dopamine beta-hydroxylase)
- SPINK2 (serine peptidase inhibitor Kazal type 2)
- GRM4 (glutamate metabotropic receptor 4)
- PTMA (prothymosin alpha)
- CDC42 (cell division cycle 42)
- EDA2R (ectodysplasin A2 receptor)
- C5 (complement C5)
- CDH3 (cadherin 3)
- SOD2 (superoxide dismutase 2)
- CTRB2 (chymotrypsinogen B2)
- ERC2 (ELKS/RAB6-interacting/CAST family member 2)
- SLC22A1 (solute carrier family 22 member 1)
- CDHR1 (cadherin related family member 1)
- ERG28 (ergosterol biosynthesis 28 homolog)
- ABCB6 (ATP binding cassette subfamily B member 6 (LAN blood group))
- APOC4 (apolipoprotein C4)
- SLC29A1 (solute carrier family 29 member 1 (Augustine blood group))
- ASCL1 (achaete-scute family bHLH transcription factor 1)
- CD58 (CD58 molecule)
- C2CD5 (C2 calcium dependent domain containing 5)
- PLXDC1 (plexin domain containing 1)
- PKP3 (plakophilin 3)
- ASRGL1 (asparaginase and isoaspartyl peptidase 1)
- ZNF813 (zinc finger protein 813)
- MNAT1 (MNAT1 component of CDK activating kinase)
- ECD (ecdysoneless cell cycle regulator)
- ERLIN1 (ER lipid raft associated 1)
- AKAP13 (A-kinase anchoring protein 13)
- BRCA2 (BRCA2 DNA repair associated)
- GDI2 (GDP dissociation inhibitor 2)
- FADS1 (fatty acid desaturase 1)
- ADRA2A (adrenoceptor alpha 2A)
- PATJ (PATJ crumbs cell polarity complex component)
- TRIM13 (tripartite motif containing 13)
- MELK (maternal embryonic leucine zipper kinase)
- PLSCR2 (phospholipid scramblase 2)
- AGPAT1 (1-acylglycerol-3-phosphate O-acyltransferase 1)
- CLDN7 (claudin 7)
- ADK (adenosine kinase)
- DMAC2 (distal membrane arm assembly component 2)
- STXBP2 (syntaxin binding protein 2)
- SIKE1 (suppressor of IKBKE 1)
- COL8A2 (collagen type VIII alpha 2 chain)
- SPACA9 (sperm acrosome associated 9)
- CREBBP (CREB binding lysine acetyltransferase)
- FGFR2 (fibroblast growth factor receptor 2)
- AGO2 (argonaute RISC catalytic component 2)
- CBLL1 (Cbl proto-oncogene like 1)
- RBM15B (RNA binding motif protein 15B)
- RRN3 (RNA polymerase I transcription factor RRN3)
- SEC61A2 (SEC61 translocon subunit alpha 2)
- RFPL2 (ret finger protein like 2)
- SRPK3 (SRSF protein kinase 3)
- ADH5 (alcohol dehydrogenase 5 (class III), chi polypeptide)
- RIMS2 (regulating synaptic membrane exocytosis 2)
- PLP1 (proteolipid protein 1)
- ADRA2B (adrenoceptor alpha 2B)
- CLOCK (clock circadian regulator)
- CRY2 (cryptochrome circadian regulator 2)

Down-regulated or lower (31):
ABCE1 ALOX5AP API5 APLNR APRT ATP6V0A4 BAX CA5BP1 CACNA1I CCL17 CDK7 CRTAP CXCL2 DDR2 DPY19L2P2 DYRK1B EXOG FAM120A FCGR2C GNAS HTR5A IL6ST LRPAP1 OR10J1 PCBD1
PREPL SYNRG TBP TJAP1 WEE1 YRDC
